Organism: Homo sapiens
Source: Enrichr library LINCS L1000 Chem Pert
Set type: genes differentially expressed after treatment with a drug or compound
Resource: https://clue.io/

Up-regulated or higher (36):
- CDKN2D (cyclin dependent kinase inhibitor 2D)
- ATP5MJ (ATP synthase membrane subunit j)
- IGFBP1 (insulin like growth factor binding protein 1)
- CD44 (CD44 molecule (IN blood group))
- ZNF586 (zinc finger protein 586)
- CHD8 (chromodomain helicase DNA binding protein 8)
- SLC14A2 (solute carrier family 14 member 2)
- EDEM3 (ER degradation enhancing alpha-mannosidase like protein 3)
- FGA (fibrinogen alpha chain)
- PAX8 (paired box 8)
- PPCDC (phosphopantothenoylcysteine decarboxylase)
- CD33 (CD33 molecule)
- HLTF (helicase like transcription factor)
- KLHL21 (kelch like family member 21)
- SMC1A (structural maintenance of chromosomes 1A)
- DICER1 (dicer 1, ribonuclease III)
- CEP72 (centrosomal protein 72)
- PTK2B (protein tyrosine kinase 2 beta)
- CCR9 (C-C motif chemokine receptor 9)
- UTP14A (UTP14A small subunit processome component)
- DYNC1LI1 (dynein cytoplasmic 1 light intermediate chain 1)
- BCLAF1 (BCL2 associated transcription factor 1)
- BMP10 (bone morphogenetic protein 10)
- ARIH1 (ariadne RBR E3 ubiquitin protein ligase 1)
- PHGDH (phosphoglycerate dehydrogenase)
- IGHM (immunoglobulin heavy constant mu)
- UBQLN2 (ubiquilin 2)
- HERC6 (HECT and RLD domain containing E3 ubiquitin protein ligase family member 6)
- ADCK2 (aarF domain containing kinase 2)
- DMWD (DM1 locus, WD repeat containing)
- BSPRY (B-box and SPRY domain containing)
- HLF (HLF transcription factor, PAR bZIP family member)
- C11orf71 (chromosome 11 open reading frame 71)
- EDA (ectodysplasin A)
- EPOR (erythropoietin receptor)
- PRCP (prolylcarboxypeptidase)

Down-regulated or lower (15):
ZNHIT2 ASB4 PPIA FOXN1 PPFIBP2 UCP3 ADK ARHGDIB FERMT2 ZNF783 FCER2 ACOT7 CTTN CUL9 ANK1

Gene set: CPC013 PC3 24H-bg fa 0953-10.0
